DTWD1
Homo sapiens, CM4AI KOLF21J CRISPRi Gene Perturbation Atlas, Harmonizome

Up-regulated genes (273):
AATF, ACKR2, ADAM18, ADGRF1, ADI1, AHCYL2, ALG10B, ALKAL1, ALX4, AMH, ANKRD33, ANKRD55, ARHGAP10, ARHGEF15, ARHGEF3, ARMC1, ARRDC2, AVPR1A, B3GALT6, B4GALNT2, BPTF, BRDT, C10orf67, C11orf16, C1orf141,
C22orf31, C3orf22, C7orf57, C8orf33, C9orf57, CACNA1H, CACTIN, CAPN14, CAPN9, CASP14, CCDC102A, CCDC166, CCNI2, CD48, CD68, CDH22, CDK3, CDSN, CDX2, CDYL2, CEMP1, CENPI, CEP152, CFAP276, CIMIP2B,
CKM, CLASP1, CLDN2, CLEC19A, CLEC2L, CMKLR1, CMTM2, CNBP, CNGB1, COL6A5, CORT, COX18, CRTC1, CRYBB2, CTSE, CXCL14, CXorf58, CYP2C19, DAND5, DCT, DDX19B, DENND2D, DEPP1, DGAT2, DKK2,
DLX3, DMKN, DNAAF6, DNAH10, DNAI7, DPF3, DQX1, DRD5, DUSP13B, DUSP29, DYDC1, EBF2, EFCC1, EPHB3, ERC2, ERICH4, EXOSC8, F2, FAM81B, FAS, FATE1, FBLN7, FBXO40, FCAR, FES,
FGF9, FKBP6, FMN1, FOXP3, FRAS1, FRK, FSHB, FZD1, GABRA4, GADD45B, GFI1, GID4, GJA5, GJB5, GNAT3, GPR132, GPR45, GPR78, GRIA2, GRID2, GRK1, GSC, GSTT2B, GUF1, H3C3,
H4C14, HCRT, HEATR9, HES7, HEXD, HNF4A, ICAM5, IER5L, IFNE, IGIP, IL1R1, IRF4, IRX5, ISLR, ITGAM, ITGB2, IZUMO3, KHDC3L, KIF2C, KLHL1, LCP2, LGALS14, LMO1, LOC124909439, LONRF3,
LOXL4, LRRC58, LRRD1, MARF1, MAZ, MBD3L3, MDGA1, MEFV, MMP11, MOBP, MORC1, MPPED1, MS4A12, MYBPHL, N4BP2L1, NAA11, NFIB, NLRP5, NOX1, NPIPA9, NR0B1, NR1H4, NR4A2, NRBP1, NTRK2,
NUDT18, NXPE4, OPN5, OR2AT4, OR6B1, OR8D4, ORC1, OTUD4, P2RY2, PADI1, PARM1, PCDH8, PCDHGA2, PCDHGB1, PCP4L1, PDIA2, PDZD9, PIH1D2, PIK3C2G, PNOC, POLDIP3, PPBP, PROK1, PRR13, PTGDS,
PTGIR, RANBP3L, RASA4, RASAL2, RGS8, RHOXF2, RIMS1, RIPK3, RNASE6, ROPN1L, RSAD2, RTN4RL1, SAA1, SAA2, SAMD7, SBSN, SEL1L2, SHOX2, SIM2, SIRAL1, SIX3, SLC10A4, SLC22A9, SLC2A7, SLC35E1,
SLC52A1, SLCO2B1, SLITRK1, SMIM31, SPINT3, STING1, STK33, STOML3, SULT1A2, SYF2, SYNDIG1L, TAS2R19, TBC1D26, TCF21, TDRD10, TEKT1, TFEC, TJAP1, TLL2, TLR8, TMCO5A, TMEM71, TNFAIP6, TNFAIP8L2-SCNM1, TNFSF10,
TRIM45, TRPV6, TTLL2, TUBA3E, TUBA4B, TUBG2, TYR, TYRP1, TYSND1, UBE2K, UGP2, UQCC4, VASP, VAX1, WBP2, YTHDF1, ZACN, ZNF185, ZNF467, ZNF627, ZNF8, ZNF816, ZNF843
